# CPC006 MCF7 6H-BRD-K43620258-80.0

Organism: Homo sapiens
Source: Enrichr library LINCS L1000 Chem Pert
Set type: genes differentially expressed after treatment with a drug or compound
Resource: https://clue.io/

Up-regulated or higher (104):
- TLCD3A (TLC domain containing 3A)
- HIGD2A (HIG1 hypoxia inducible domain family member 2A)
- IMPG1 (interphotoreceptor matrix proteoglycan 1)
- CPD (carboxypeptidase D)
- PRPF18 (pre-mRNA processing factor 18)
- IGHMBP2 (immunoglobulin mu DNA binding protein 2)
- DTNA (dystrobrevin alpha)
- HLA-DRA (major histocompatibility complex, class II, DR alpha)
- P4HA2 (prolyl 4-hydroxylase subunit alpha 2)
- HOMER2 (homer scaffold protein 2)
- RENBP (renin binding protein)
- NPHP1 (nephrocystin 1)
- SMNDC1 (survival motor neuron domain containing 1)
- FUBP1 (far upstream element binding protein 1)
- COIL (coilin)
- CACNG5 (calcium voltage-gated channel auxiliary subunit gamma 5)
- FAM234B (family with sequence similarity 234 member B)
- HAVCR1 (hepatitis A virus cellular receptor 1)
- COPZ2 (coat protein complex I subunit zeta 2)
- REEP5 (receptor accessory protein 5)
- C11orf71 (chromosome 11 open reading frame 71)
- ADH5 (alcohol dehydrogenase 5 (class III), chi polypeptide)
- IQSEC3 (IQ motif and Sec7 domain ArfGEF 3)
- PAX4 (paired box 4)
- TAF1A (TATA-box binding protein associated factor, RNA polymerase I subunit A)
- C5 (complement C5)
- PLCE1 (phospholipase C epsilon 1)
- IGF1R (insulin like growth factor 1 receptor)
- GPR137 (G protein-coupled receptor 137)
- GPR107 (G protein-coupled receptor 107)
- ADCYAP1 (adenylate cyclase activating polypeptide 1)
- PCGF2 (polycomb group ring finger 2)
- ITPR1 (inositol 1,4,5-trisphosphate receptor type 1)
- SORBS3 (sorbin and SH3 domain containing 3)
- HLF (HLF transcription factor, PAR bZIP family member)
- AGK (acylglycerol kinase)
- HSD17B11 (hydroxysteroid 17-beta dehydrogenase 11)
- CCL25 (C-C motif chemokine ligand 25)
- TBC1D1 (TBC1 domain family member 1)
- GREM2 (gremlin 2, DAN family BMP antagonist)
- AASS (aminoadipate-semialdehyde synthase)
- CBLL1 (Cbl proto-oncogene like 1)
- APMAP (adipocyte plasma membrane associated protein)
- FAIM (Fas apoptotic inhibitory molecule)
- ASMTL (acetylserotonin O-methyltransferase like)
- CYLD (CYLD lysine 63 deubiquitinase)
- DCAF11 (DDB1 and CUL4 associated factor 11)
- TRIM13 (tripartite motif containing 13)
- CCND2 (cyclin D2)
- ASRGL1 (asparaginase and isoaspartyl peptidase 1)
- MEAK7 (MTOR associated protein MEAK7)
- EIF4E (eukaryotic translation initiation factor 4E)
- CCDC59 (coiled-coil domain containing 59)
- NALF1 (NALCN channel auxiliary factor 1)
- CHD8 (chromodomain helicase DNA binding protein 8)
- DBP (D-box binding PAR bZIP transcription factor)
- PRCP (prolylcarboxypeptidase)
- TAF4 (TATA-box binding protein associated factor 4)
- MAIP1 (matrix AAA peptidase interacting protein 1)
- TMEM230 (transmembrane protein 230)
- RAD50 (RAD50 double strand break repair protein)
- CCL18 (C-C motif chemokine ligand 18)
- DTL (denticleless E3 ubiquitin protein ligase adapter)
- COL8A2 (collagen type VIII alpha 2 chain)
- CARMIL1 (capping protein regulator and myosin 1 linker 1)
- AMDHD2 (amidohydrolase domain containing 2)
- JPT2 (Jupiter microtubule associated homolog 2)
- VAPB (VAMP associated protein B and C)
- DHRS7 (dehydrogenase/reductase 7)
- HEMK1 (HemK methyltransferase 1, mitochondrial release factors N(5)-glutamine)
- PROS1 (protein S)
- ARHGEF3 (Rho guanine nucleotide exchange factor 3)
- H2BC4 (H2B clustered histone 4)
- ARHGEF17 (Rho guanine nucleotide exchange factor 17)
- CDH3 (cadherin 3)
- EI24 (EI24 autophagy associated transmembrane protein)
- BHLHE40 (basic helix-loop-helix family member e40)
- CACNG4 (calcium voltage-gated channel auxiliary subunit gamma 4)
- ADAMTS7 (ADAM metallopeptidase with thrombospondin type 1 motif 7)
- NPHP4 (nephrocystin 4)
- AGPAT1 (1-acylglycerol-3-phosphate O-acyltransferase 1)
- DPM2 (dolichyl-phosphate mannosyltransferase subunit 2, regulatory)
- DYRK2 (dual specificity tyrosine phosphorylation regulated kinase 2)
- ADCY2 (adenylate cyclase 2)
- SPAG7 (sperm associated antigen 7)
- HNF4G (hepatocyte nuclear factor 4 gamma)
- NOX4 (NADPH oxidase 4)
- EDA (ectodysplasin A)
- PTK2B (protein tyrosine kinase 2 beta)
- CALU (calumenin)
- FBXL12 (F-box and leucine rich repeat protein 12)
- LAP3 (leucine aminopeptidase 3)
- FERRY3 (FERRY endosomal RAB5 effector complex subunit 3)
- BFSP1 (beaded filament structural protein 1)
- ODR4 (odr-4 GPCR localization factor homolog)
- ETV2 (ETS variant transcription factor 2)
- ESR1 (estrogen receptor 1)
- GPR22 (G protein-coupled receptor 22)
- DCAF10 (DDB1 and CUL4 associated factor 10)
- PNP (purine nucleoside phosphorylase)
- JUN (Jun proto-oncogene, AP-1 transcription factor subunit)
- CEP76 (centrosomal protein 76)
- FAM149B1 (family with sequence similarity 149 member B1)
- UBQLN2 (ubiquilin 2)

Down-regulated or lower (55):
- CDK16 (cyclin dependent kinase 16)
- COPB2 (coat protein complex I subunit beta 2)
- ASGR1 (asialoglycoprotein receptor 1)
- CFLAR (CASP8 and FADD like apoptosis regulator)
- AGL (amylo-alpha-1,6-glucosidase and 4-alpha-glucanotransferase)
- EED (embryonic ectoderm development)
- EML3 (EMAP like 3)
- BBS4 (Bardet-Biedl syndrome 4)
- PLEKHJ1 (pleckstrin homology domain containing J1)
- AGGF1 (angiogenic factor with G-patch and FHA domains 1)
- AFF1 (ALF transcription elongation factor 1)
- CCND3 (cyclin D3)
- CASC3 (CASC3 exon junction complex subunit)
- KIF14 (kinesin family member 14)
- MELK (maternal embryonic leucine zipper kinase)
- CLEC1B (C-type lectin domain family 1 member B)
- MCOLN1 (mucolipin TRP cation channel 1)
- EID1 (EP300 interacting inhibitor of differentiation 1)
- ASGR2 (asialoglycoprotein receptor 2)
- ADO (2-aminoethanethiol dioxygenase)
- ACAA1 (acetyl-CoA acyltransferase 1)
- ACRV1 (acrosomal vesicle protein 1)
- IGHM (immunoglobulin heavy constant mu)
- DLEC1 (DLEC1 cilia and flagella associated protein)
- SLC35F6 (solute carrier family 35 member F6)
- DENR (density regulated re-initiation and release factor)
- HLTF (helicase like transcription factor)
- ALDOA (aldolase, fructose-bisphosphate A)
- NOP14-AS1 (NOP14 antisense RNA 1)
- LHX2 (LIM homeobox 2)
- CTSD (cathepsin D)
- CENPM (centromere protein M)
- CTNNA1 (catenin alpha 1)
- ALDH9A1 (aldehyde dehydrogenase 9 family member A1)
- BRD4 (bromodomain containing 4)
- CD2BP2 (CD2 cytoplasmic tail binding protein 2)
- RAB31 (RAB31, member RAS oncogene family)
- JMJD6 (jumonji domain containing 6, arginine demethylase and lysine hydroxylase)
- CUL3 (cullin 3)
- FAHD2A (fumarylacetoacetate hydrolase domain containing 2A)
- CGREF1 (cell growth regulator with EF-hand domain 1)
- HFE (homeostatic iron regulator)
- HOXD10 (homeobox D10)
- CNTLN (centlein)
- HSPH1 (heat shock protein family H (Hsp110) member 1)
- BPESC1 (blepharophimosis, epicanthus inversus and ptosis candidate 1)
- NTRK2 (neurotrophic receptor tyrosine kinase 2)
- CMAHP (cytidine monophospho-N-acetylneuraminic acid hydroxylase, pseudogene)
- ANO10 (anoctamin 10)
- CASK (calcium/calmodulin dependent serine protein kinase)
- DCAF16 (DDB1 and CUL4 associated factor 16)
- DCTN5 (dynactin subunit 5)
- GRAMD1C (GRAM domain containing 1C)
- MTCL1 (microtubule crosslinking factor 1)
- TUBB6 (tubulin beta 6 class V)
